Set: DARS1
Species: Homo sapiens
Database: Harmonizome dataset LINCS L1000 CMAP CRISPR Knockout Consensus Signatures
Description: aspartyl-tRNA synthetase 1 (NCBI Entrez Gene Database, 1615)
Link: https://ncbi.nlm.nih.gov/gene/1615
Set type: gene perturbation
Association: gene-gene associations by differential expression of gene A following perturbation of gene B
Measurement: gene expression by L1000 assay

Increased expression (250):
RPS4Y1, TLCD3A, KDM5D, EIF1AY, VEGFA, RNF128, GATM, ALDH5A1, DDX3Y, MATN2, G0S2, MMP9, STC2, SIRT3, HILPDA, CHGB, NDRG1, TNS3, MEIS2, NFKBIE, CFD, PDGFD, AUTS2, TGFBR3, MMP12,
VAMP1, IL1RN, NOTCH3, TNFAIP2, MYBL1, TAOK3, HEPH, SLC7A1, RASA4, ASPH, GZMB, RCAN1, CA12, IGFBP5, SFRP1, GALNT1, FERMT1, PNISR, CST7, CYCS, ADAM22, BHLHE41, FABP5, VCAM1, MTCL1,
CBX5, PGAM1, PLOD2, NAP1L3, BHMT, TPM2, ASAP1, OPHN1, CD8A, BEX1, DDX21, ADIRF, LXN, CCL4, CRISP3, PBX1, ADM, IL17RB, SNAP25, SH3YL1, CSTA, ANK2, TACC1, KAZN, ABCC3,
LDB2, PLVAP, OLFM1, VCL, PRKCA, S100A2, SLC14A1, CTSZ, DST, CALB1, LEF1, CCNF, NAMPT, OPN3, RBM34, SLC25A13, FANCL, NKG7, THSD7A, CST1, PNMA2, TOX, CBX7, PHLDA1, CBR4,
PAN2, LYST, CTSW, TACSTD2, KLRK1, ID4, CHRDL1, RASGRP1, USP9Y, TCTA, CYP4F3, TBX3, COCH, GALNT12, GZMH, NTRK2, CDH1, SLC24A3, NEBL, SULT1C2, NAE1, KBTBD11, ARHGAP32, IL2RB, PDLIM1,
CAPRIN2, SERPINB5, ADCY1, CRYBG1, RADX, HOPX, ERAP2, KRT13, ENPP2, SORBS1, S100P, GCH1, BBOX1, CHI3L1, SLC16A4, KCNJ16, CYP27B1, HNMT, COQ8A, PARM1, PRF1, CXCL10, GOLGA8H, SLC27A2, INSR,
SRPK1, PITX3, KRT17, INSM1, SNX1, RSAD1, PTPRN2, GOLGA8A, GYG2, SORL1, VPS13C, IFI44L, LGR4, NR2C1, SCD5, ZNF83, MEIS1, ZFC3H1, CEACAM5, TARP, TIMP3, LY6D, MELK, SPATA20, EEF1AKMT3,
TYMS, ATP2A2, ELANE, RNF19B, PPP1R16B, RGS5, TRIB2, BPGM, NPY1R, CSAD, LYPD3, TAX1BP1, TFRC, WWOX, RFC3, PPP2R2B, CLDN10, CXCL5, CRYAB, TCAF1, SERPINB9, KYNU, DHRS11, CTPS1, PELI2,
SACS, EHD3, DZIP1, CA9, TBC1D31, KRT7, NUDT4, LRRFIP1, REX1BD, THY1, KCNJ15, CACNA1A, RORA, ALDH3A1, CD200, CEACAM1, UST, HNRNPA2B1, EDNRB, NR1H3, PUS7, RALBP1, LHFPL6, GPI, C1S,
PCNA, FHL1, AGTR1, QKI, CRCT1, SGCG, NQO2, RAI14, ABHD4, PTCH1, ALDH9A1, DBF4, NUDT6, FRY, GRSF1, BIRC3, MEN1, CIAPIN1, HEATR1, NBN, KCNK5, SNHG14, TNFAIP8, RBM47, PPP1R1A

Decreased expression (250):
RB1, XIC, SCGB1A1, EFNA1, CLEC2B, TXNDC9, GNAS, LCN2, C3, STK10, EIF5A, TAGLN2, SGK1, ADI1, RUNX1, ARID4A, ALCAM, SCUBE2, C4BPA, TFPI2, CASP10, VSIG4, TXNIP, EVI2A, CHP1,
BPIFA1, WFDC2, THBS1, SLC34A2, CD36, PLA2G2A, PPP1CA, ADGRG6, PRR7, ERBIN, PLEKHB1, MEF2C, PGC, LUM, PDP1, IL13RA2, SRPX, LPAR6, ESR1, IFT57, LGALS1, IL6ST, ERGIC3, MOXD1, ELK3,
MFAP2, GGCX, NDFIP1, IFI6, TDO2, DPYD, CD163, BAD, MAP7, COL2A1, ISG20, NEU1, ID1, JCHAIN, MZT2A, POLR2I, VNN1, NOTCH2, CTSS, TMC5, FGG, CDC42, SERPINA3, RCBTB2, ACP2,
FZD6, COA3, EMX2, TBC1D9, CXCL2, CES1, CLGN, NPC2, APOA1, CLCA1, OSR2, NPTX2, GANAB, GASK1B, PIP5K1A, SFTPB, NKX2-1, WIF1, SLC39A8, SLC50A1, MARCO, GULP1, CRP, GDE1, F3,
MDK, SC5D, ICAM2, COPE, SOSTDC1, TBCB, CRIP2, GPC3, PMM2, SPAG6, MAOA, ATP5MG, CIB1, MPDU1, CMAHP, MYH10, ZIC1, TMSB15A, SLC26A3, PSMA6, DMBT1, PLK1, GUCY1A1, NAT1, CXCL8,
MRPS16, ISG15, POPDC3, TMEM14B, SSR2, HOXB2, SFTPD, MYO1B, SCARB2, LAGE3, DYNLT1, CRLF1, CYBRD1, DEFA5, MVP, C1QA, LAPTM4B, APOC1, BCHE, EHHADH, FNDC3A, IGFBP2, WLS, LAPTM5, RAB4A,
CNIH4, ATP6V0B, DUSP1, AK1, CLDN3, SPON1, CCL20, ADH1C, FMO5, SPTSSA, F12, VAMP8, DHCR24, GPRC5A, ASGR2, SFTPC, PTP4A1, POLDIP2, TSC22D1, SOCS2, EPHA4, FPR3, KCTD12, ELOVL5, FLRT2,
RNASE1, FAM114A1, APOB, GPX3, SST, ADAM15, WBP1L, CD55, MALL, UGT2B17, SNHG32, BSG, GPM6A, EDN3, PLPP2, SMPDL3A, LAMTOR5, CYP2B6, ATP5F1E, ABCA8, FCGR2B, POMZP3, DNAJC4, CPVL, HPX,
YTHDF1, ORMDL2, PRSS21, PAEP, ATP6V0E1, TUBA1A, CD48, TPH1, HABP2, CCR2, SELPLG, DCN, SCAND1, NOTCH2NLA, CPNE1, PRAME, B2M, SORT1, CEMIP, PNKP, RBM3, MS4A4A, SERF2, LGALS3BP, WTAP,
PQBP1, APOC3, NVL, BEX3, GTF2H4, CNTN1, AMPD1, SAMHD1, EFNA4, PON3, PSMB4, SLC38A2, EFHC2, DCBLD2, THOC5, MRPL18, IFITM3, AAMP, ALDH3B2, SCGB2A1, RER1, MSR1, SARAF, SELENOW, SERHL2
